Organism: Homo sapiens
Source: Harmonizome dataset DeepCoverMOA Drug Mechanisms of Action
Set type: drug perturbation
Association: gene-small molecule associations by differential expression of gene following small molecule perturbation
Measurement: protein expression by mass spectrometry

High expression (99):
- TTLL4 (tubulin tyrosine ligase like 4)
- DEPDC1 (DEP domain containing 1)
- LTBP4 (latent transforming growth factor beta binding protein 4)
- PEDS1 (plasmanylethanolamine desaturase 1)
- TRMO (tRNA methyltransferase O)
- THUMPD2 (THUMP domain 2 tRNA and snRNA guanosine methyltransferase)
- KMT2B (lysine methyltransferase 2B)
- GAB1 (GRB2 associated binding protein 1)
- IQSEC2 (IQ motif and Sec7 domain ArfGEF 2)
- TPM4 (tropomyosin 4)
- CXXC5 (CXXC finger protein 5)
- CTSV (cathepsin V)
- NACC2 (NACC family member 2)
- RBL2 (RB transcriptional corepressor like 2)
- POLR2L (RNA polymerase II, I and III subunit L)
- AKTIP (AKT interacting protein)
- RPL26 (ribosomal protein L26)
- CCDC32 (coiled-coil domain containing 32)
- ANP32A (acidic nuclear phosphoprotein 32 family member A)
- MARCHF7 (membrane associated ring-CH-type finger 7)
- GPANK1 (G-patch domain and ankyrin repeats 1)
- MED15 (mediator complex subunit 15)
- CCDC57 (coiled-coil domain containing 57)
- COMMD9 (COMM domain containing 9)
- TPM3 (tropomyosin 3)
- ZNF185 (zinc finger protein 185 with LIM domain)
- FSTL1 (follistatin like 1)
- FCSK (fucose kinase)
- ADIRF (adipogenesis regulatory factor)
- MTPN (myotrophin)
- C19orf25 (chromosome 19 open reading frame 25)
- TAPT1 (transmembrane anterior posterior transformation 1)
- OBSL1 (obscurin like cytoskeletal adaptor 1)
- MYT1 (myelin transcription factor 1)
- METAP2 (methionyl aminopeptidase 2)
- TROAP (trophinin associated protein)
- CEP83 (centrosomal protein 83)
- RPL10 (ribosomal protein L10)
- TANK (TRAF family member associated NFKB activator)
- TXNDC11 (thioredoxin domain containing 11)
- MRFAP1 (Morf4 family associated protein 1)
- HACE1 (HECT domain and ankyrin repeat containing E3 ubiquitin protein ligase 1)
- TADA2A (transcriptional adaptor 2A)
- BBS1 (Bardet-Biedl syndrome 1)
- NTN1 (netrin 1)
- IRF2 (interferon regulatory factor 2)
- FSD1L (fibronectin type III and SPRY domain containing 1 like)
- OVCA2 (OVCA2 serine hydrolase domain containing)
- TCHP (trichoplein keratin filament binding)
- ANAPC16 (anaphase promoting complex subunit 16)
- CARD10 (caspase recruitment domain family member 10)
- RWDD1 (RWD domain containing 1)
- TRIAP1 (TP53 regulated inhibitor of apoptosis 1)
- GPSM2 (G protein signaling modulator 2)
- DBI (diazepam binding inhibitor, acyl-CoA binding protein)
- COP1 (COP1 E3 ubiquitin ligase)
- PAIP2 (poly(A) binding protein interacting protein 2)
- SP110 (SP110 nuclear body protein)
- SLC25A39 (solute carrier family 25 member 39)
- CHTOP (chromatin target of PRMT1)
- MCM3 (minichromosome maintenance complex component 3)
- GCSH (glycine cleavage system protein H)
- PAK5 (p21 (RAC1) activated kinase 5)
- CDC26 (cell division cycle 26)
- POTEI (POTE ankyrin domain family member I)
- RFX3 (regulatory factor X3)
- SYN2 (synapsin II)
- ASB1 (ankyrin repeat and SOCS box containing 1)
- SF3B5 (splicing factor 3b subunit 5)
- S100A6 (S100 calcium binding protein A6)
- POLR2J (RNA polymerase II subunit J)
- PRKCG (protein kinase C gamma)
- MIMS1 (mitochondrial inner membrane structural 1)
- MXRA7 (matrix remodeling associated 7)
- RPE (ribulose-5-phosphate-3-epimerase)
- PTMS (parathymosin)
- SLC25A29 (solute carrier family 25 member 29)
- MAF1 (MAF1 negative regulator of RNA polymerase III)
- UNC93B1 (unc-93B1 regulator of TLR signaling)
- TPM2 (tropomyosin 2)
- SNX16 (sorting nexin 16)
- LSM11 (LSM11, U7 small nuclear RNA associated)
- TBC1D9 (TBC1 domain family member 9)
- MARCKSL1 (MARCKS like 1)
- COA6 (cytochrome c oxidase assembly factor 6)
- CDC25C (cell division cycle 25C)
- GPS2 (G protein pathway suppressor 2)
- PTMA (prothymosin alpha)
- RNF181 (ring finger protein 181)
- ELOC (elongin C)
- PFDN1 (prefoldin subunit 1)
- TEN1 (TEN1 subunit of CST complex)
- ZNF428 (zinc finger protein 428)
- SC5D (sterol-C5-desaturase)
- DYNLRB1 (dynein light chain roadblock-type 1)
- BLOC1S2 (biogenesis of lysosomal organelles complex 1 subunit 2)
- ANO8 (anoctamin 8)
- AEBP2 (AE binding protein 2)
- ADGRF1 (adhesion G protein-coupled receptor F1)

Low expression (99):
ZBTB6, MLXIPL, SP1, MINDY4, PLCL2, NFE2L2, IFT22, TSKU, DHRS3, SYNE4, FKBPL, ROGDI, SLC9B2, CYP4F22, ABHD2, DCLRE1B, MTF1, WNT10B, ZBED5, DST, PIGQ, NFKBIL1, NAT9, FBRSL1, GGPS1,
ETV5, MZT2B, CNTNAP3, MIIP, SUPT3H, KLHL12, ZBTB45, TTN, ZNF354B, TMUB2, CD55, PPP1R14C, EDEM2, ZNF114, IFRD1, UBE2E2, RABAC1, LAMA1, SEMA3C, TRAF4, HERPUD1, HECW1, SEZ6L2, KAZN, WDR83,
ERBB3, OGFOD3, DCLRE1C, KLHL18, SLC25A52, ESYT2, ZRSR2, FRMPD1, ANKRD46, ABHD3, RAB27A, HSH2D, ADAM22, CST6, PLAUR, SDCCAG8, SAT2, APEX2, MED26, SLC38A7, ORMDL1, HSD17B7, LEPROTL1, PDZD11, TTLL5,
SLC25A28, DMWD, OTULINL, TCOF1, EMP3, KIFC3, ING4, CCDC158, F2RL1, SH3PXD2A, CDCA5, PCSK5, DUSP4, FAN1, NRP1, MAU2, MBLAC2, ARL13B, F5, CYP24A1, MRPS14, FOXO1, AMMECR1L, COQ10B

Gene set: 7-Hydroxycoumarine
Link: https://pubchem.ncbi.nlm.nih.gov/compound/5281426
